# SOAT1

Organism: Homo sapiens
Source: Harmonizome dataset LINCS L1000 CMAP CRISPR Knockout Consensus Signatures
Set type: gene perturbation
Association: gene-gene associations by differential expression of gene A following perturbation of gene B
Measurement: gene expression by L1000 assay

sterol O-acyltransferase 1. The protein encoded by this gene belongs to the acyltransferase family. It is located in the endoplasmic reticulum, and catalyzes the formation of fatty acid-cholesterol esters. This gene has been implicated in the formation of beta-amyloid and atherosclerotic plaques by controlling the equilibrium between free cholesterol and cytoplasmic cholesteryl esters. Alternatively spliced transcript variants have been found for this gene. [provided by RefSeq, Nov 2011] (NCBI Entrez Gene Database, 6646)

Increased expression (249):
CHAC1 MAP7 AKR1C3 DES NXN PPP1R3C RTN2 S100P SLC38A1 P3H2 NPTX2 AMIGO2 RNPS1 TNNT1 SST FGFR3 TSPAN13 ACTA1 GNA11 ACTC1 ASNS TPSAB1 MN1 ELN HIC2
PLXNB2 ZBTB18 GSTA1 AKAP8 TNNI2 LGR4 ANXA4 PRKCZ CHIC2 KDM5D TSPAN12 MB FABP6 TGFBI FBLN1 SLC3A1 CKM RPS4Y1 GALNT3 OSR2 LAMA5 TGFB1 MTCL1 IGF2BP3 ARFGAP3
TNNC2 RAD51AP1 KLHL41 FST KRT19 MET PDLIM3 AGR2 DEPTOR EMX2 SPINK1 SNAP23 AKR1C1 BAD PLA2G2A MEST INPP5A ORC1 SUN1 CCND2 TMPRSS4 MYL2 COMP PDE10A IL1R1
MMP10 SI TARDBP SEPTIN10 MARS1 ATP2B1 NUSAP1 NDNF CPE STK26 CADM1 VCAM1 HEPH FZD5 MGAM MYL1 SLC1A1 TENT4A CNN1 MYH2 CERK THAP9-AS1 AMH COL4A5 NMU
NECTIN3 RERE FOXF1 FAM13A SLC14A1 DACH1 YBX3 SEMA3F MIOS PAFAH1B1 SLC7A8 ALOX5 CCNG2 EIF1AY ABCB6 PHTF2 TMSB15A TUFT1 ACTG2 NUDT9 PPM1B RNF6 CD46 BMI1 EFR3A
PRKCI PFKM TTN SLC37A4 KIAA0232 AKT1 EIF3B GPX3 ARNT2 PTPN13 CRY1 SH3BGRL CYTH1 NBL1 LUC7L3 TPI1 GLS PACSIN2 PDLIM5 FBXO21 HS2ST1 PHACTR2 INSIG2 SMAD7 FGFR2
RRM2 EHBP1L1 DEFA5 ST6GALNAC5 CILP SHMT2 DGKZ MYL11 RXRA FBXO3 TMEM131 DVL1 TES PTPN3 PAEP COL4A6 COL14A1 SEC16A PCGF3 CREG1 MICALL2 ARPP19 PI4KA CA3 QPRT
CYP3A5 SLC6A8 AKR1C2 CDC42EP3 CHST12 PPP3CA CALB1 WTAP ALDOB ADARB1 MYRF SLN ABCC4 FLRT3 SLC38A2 MTRR ATP2A2 MYOT PLEKHA5 PDE2A NPM3 PENK PROCR SMTN CHST15
PPP4C NPY CARD10 C1QTNF3 CDS1 DGS2 LOXL1 YTHDC1 MBOAT2 GATA6 TNNI1 ATP2A1 SSBP2 F2RL1 APOC3 TNFRSF14 TCF21 RAB8A CSRP3 MGLL TARS1 SUB1 LPCAT1 CENPM TSPAN9
ELF4 HMGN5 ZBED2 MOSPD1 RAP1GAP2 DSE DDAH1 MMP2 SLC7A1 CD9 THAP7 DAPK1 PKP2 PPP1CA SRP54 CHN1 DYNC2H1 KRT20 CDK11A CDKN1C NPTN SIK1 KCNK1 THOC6

Decreased expression (249):
UCHL1 BEX1 MMP1 SERPINA3 PITX3 CXCL8 XIC S100A7 SELL NRN1 GABRP PADI2 RGS4 FCGBP SCD5 CHI3L2 CX3CR1 S100B MT1X OPHN1 RRAGA BCL2A1 TUBB2A ETFB SOX10
PNMA8A FGF1 IKBKE PI3 TUBB2B CRABP1 GPM6B KRT15 SLC5A6 KRT5 TNFSF10 LSM5 HLA-DRB1 NDRG2 TUBB6 CSTA PMP2 PEBP1 XPO7 RGS1 PEG3 KRT1 CHI3L1 EGR2 MT2A
ADM ARID4A CLEC11A PLP1 MIA RARRES1 TRIM22 VIM CLDN8 C3 KRT14 RGS10 EIF5A FN1 C1orf54 LGALS3BP BPIFA1 AK4 CD3E HLA-DRA TNFAIP3 ALOX5AP F3 ARHGEF6 ISG20
MT1H MSN FMO2 CXCL12 PNMA2 FABP7 S100A9 SLC43A3 EIF2S3 PRKCQ SLC2A3 MRPS33 AP1S2 MT1E LTF FABP5 CD53 ATP6V0E2 SPARC LRP4 MT1HL1 MAL OXTR LY96 SORD
PLPBP TREM1 AIM2 CD3D FYB1 GIMAP4 MGP CEACAM7 PCDH9 LY6D IFIT3 BEX4 ETS1 DDX11 TCF7 SYT11 DDR2 SFRP1 MPDZ PRKCA MXRA5 RIN2 PHLDA1 PLAUR RHOH
ASCL1 ANXA1 ABCA8 MATN2 EIF5 NEBL HOXB2 TMEM45A CTSB IFI16 COG7 CEP15 GSPT2 AKIRIN1 DPH5 LCP1 SLC4A4 AZGP1 ABLIM1 RUBCNL IRS2 TOX NPIPB3 GLDC PRNP
CFI LTB SLA MME LCP2 LST1 PRAME DEFB1 CD93 PHLDA2 CDH3 PMAIP1 HERPUD1 MEN1 THBS2 MYH10 LAIR1 RBMS1 GBP1 CD52 PIK3C3 SLC26A2 WDR7 SLC17A5 FAR2
KLF6 CEACAM5 SLC16A2 MRPL23 DCHS1 NEFM GUSBP3 BHLHE41 SRPX2 IL7R LAMP3 BBOX1 RRM1 CRABP2 MAGT1 CTSS RELB SCNN1B TYRP1 S100A8 IFI44L RASSF2 HLA-DQA1 MRPS16 CD14
PPIF PLEKHB1 GIMAP5 DEFB4A PTPRN2 MARCKSL1 RBBP4 OGFOD1 MT1G SERPINB4 IPO7 BPHL SLC25A37 H2AC25 BLTP2 EMP1 SCG5 KLK10 POU2AF1 C5AR1 CRK MARCKS ESR1 PRKAR2B SERPINA1
LOXL2 ZMAT3 DSP ADH1B ERLIN2 FMO1 TADA2A CXCL13 MMP9 IFI27 SERPINB2 FCMR ZNF264 TXLNA ROPN1B NAMPT CCL5 RCAN1 PRPH EGR1 CLEC7A FAM171A1 MMP12 MACIR

Link: https://ncbi.nlm.nih.gov/gene/6646
